Set: josamycin-4631
Species: Homo sapiens
Database: Harmonizome dataset CMAP Signatures of Differentially Expressed Genes for Small Molecules
Set type: small molecule perturbation
Association: gene-small molecule associations by differential expression of gene following small molecule perturbation
Measurement: gene expression by microarray

Increased expression (96):
- SERPINB3 (serpin family B member 3)
- ARHGEF16 (Rho guanine nucleotide exchange factor 16)
- ITGAL (integrin subunit alpha L)
- TRIM48 (tripartite motif containing 48)
- CHRNA10 (cholinergic receptor nicotinic alpha 10 subunit)
- STS (steroid sulfatase)
- ZBED4 (zinc finger BED-type containing 4)
- CRISP2 (cysteine rich secretory protein 2)
- COL3A1 (collagen type III alpha 1 chain)
- CLDN11 (claudin 11)
- SCAMP1 (secretory carrier membrane protein 1)
- ZNF675 (zinc finger protein 675)
- STC1 (stanniocalcin 1)
- FMO3 (flavin containing dimethylaniline monoxygenase 3)
- GPER1 (G protein-coupled estrogen receptor 1)
- DTNA (dystrobrevin alpha)
- DRP2 (dystrophin related protein 2)
- PDLIM3 (PDZ and LIM domain 3)
- TSC22D4 (TSC22 domain family member 4)
- SULT1A2 (sulfotransferase family 1A member 2)
- PRO2964
- C2CD2L (C2CD2 like)
- TRIM29 (tripartite motif containing 29)
- MTHFR (methylenetetrahydrofolate reductase)
- PACRG (parkin coregulated)
- SYCP2 (synaptonemal complex protein 2)
- VPS37A (VPS37A subunit of ESCRT-I)
- UST (uronyl 2-sulfotransferase)
- AKAP6 (A-kinase anchoring protein 6)
- RNF122 (ring finger protein 122)
- ANKRD6 (ankyrin repeat domain 6)
- GRIA1 (glutamate ionotropic receptor AMPA type subunit 1)
- PCSK5 (proprotein convertase subtilisin/kexin type 5)
- CYP7B1 (cytochrome P450 family 7 subfamily B member 1)
- SETD1A (SET domain containing 1A, histone lysine methyltransferase)
- ATG10 (autophagy related 10)
- SP100 (SP100 nuclear body protein)
- ALDH4A1 (aldehyde dehydrogenase 4 family member A1)
- PPIP5K1 (diphosphoinositol pentakisphosphate kinase 1)
- NRAP (nebulin related anchoring protein)
- SPACA9 (sperm acrosome associated 9)
- CDC14A (cell division cycle 14A)
- ARL2BP (ARF like GTPase 2 binding protein)
- MICAL2 (microtubule associated monooxygenase, calponin and LIM domain containing 2)
- E2F4 (E2F transcription factor 4)
- FGF18 (fibroblast growth factor 18)
- ATAD5 (ATPase family AAA domain containing 5)
- SFTPC (surfactant protein C)
- ALPG (alkaline phosphatase, germ cell)
- FRK (fyn related Src family tyrosine kinase)
- IDH2 (isocitrate dehydrogenase (NADP(+)) 2)
- CFAP69 (cilia and flagella associated protein 69)
- PDE4C (phosphodiesterase 4C)
- RBM12B (RNA binding motif protein 12B)
- RPH3AL (rabphilin 3A like (without C2 domains))
- RUNX1 (RUNX family transcription factor 1)
- KCNJ15 (potassium inwardly rectifying channel subfamily J member 15)
- EXO5 (exonuclease 5)
- GPR27 (G protein-coupled receptor 27)
- OAS1 (2'-5'-oligoadenylate synthetase 1)
- SAMD4A (sterile alpha motif domain containing 4A)
- CCR7 (C-C motif chemokine receptor 7)
- ARHGAP26 (Rho GTPase activating protein 26)
- MINDY1 (MINDY lysine 48 deubiquitinase 1)
- BTF3P11 (basic transcription factor 3 pseudogene 11)
- TSPAN9 (tetraspanin 9)
- EXOG (exo/endonuclease G)
- SRRT (serrate, RNA effector molecule)
- BNC1 (basonuclin zinc finger protein 1)
- NUP210 (nucleoporin 210)
- PDE4DIP (phosphodiesterase 4D interacting protein)
- RDH11 (retinol dehydrogenase 11)
- AKR1C2 (aldo-keto reductase family 1 member C2)
- MUC6 (mucin 6, oligomeric mucus/gel-forming (gene/pseudogene))
- MYCL (MYCL proto-oncogene, bHLH transcription factor)
- SLC9A8 (solute carrier family 9 member A8)
- ETV1 (ETS variant transcription factor 1)
- CWF19L1 (CWF19 like cell cycle control factor 1)
- LEF1 (lymphoid enhancer binding factor 1)
- GRK4 (G protein-coupled receptor kinase 4)
- SIGLEC8 (sialic acid binding Ig like lectin 8)
- ARTN (artemin)
- INF2 (inverted formin 2)
- NFRKB (nuclear factor related to kappaB binding protein)
- PICALM (phosphatidylinositol binding clathrin assembly protein)
- WDR62 (WD repeat domain 62)
- RPL23AP32 (ribosomal protein L23a pseudogene 32)
- NTRK2 (neurotrophic receptor tyrosine kinase 2)
- SCN10A (sodium voltage-gated channel alpha subunit 10)
- LINC00115 (long independently transcribed non-coding RNA 115)
- NOL10 (nucleolar protein 10)
- FUZ (fuzzy planar cell polarity protein)
- ACTG2 (actin gamma 2, smooth muscle)
- ARHGAP35 (Rho GTPase activating protein 35)
- SENP3 (SUMO specific peptidase 3)
- RIN3 (Ras and Rab interactor 3)

Decreased expression (96):
APOBEC3F ZNF702P TSNAXIP1 CDH10 SCUBE3 STAB2 PPP4R3B CASS4 IFT54 WDR91 PTPRH KHDRBS2 CARD8 TRDMT1 NTF3 SLC14A1 IGKV3-20 LOC157562 KIAA0319L PXMP4 LRRK1 ICOS DRC4 ATP8B2 GSTA3
H2AC16 PSORS1C1 H2AC15 UGGT2 CSF1R FGF6 CSRP3 SSBP3 OLFM4 GTF3C5 FRMPD1 ZNF208 C1orf115 PDE8B ADGRB2 HOXA7 PKD1L1-AS1 NSUN6 MGAT4A ZNF84 LY6D SOX21 OR1G1 FILIP1L RFPL1S
ANKRD2 MRPL41 MYO1F ACOXL WNT1 CHMP6 IFT140 NEUROD1 TIMP4 KCNF1 LRP5L NECTIN2 HEYL PDZK1 PRM2 SCN1B OR7E47P ALOX5AP PER3 SLC29A3 RGR CNNM4 SFRP5 FBXW7 CISH
C1S ACADSB DIP2A IL12RB1 ATG16L1 ZNF442 MCPH1 LIG4 ERCC5 MAST3 NNAT RAB3IL1 GCNT2 MTSS2 DUOX2 SMPDL3B HOOK1 PLVAP SPEG PARPBP ANXA2P1
